Organism: Homo sapiens
Source: Enrichr library LINCS L1000 Chem Pert
Set type: genes differentially expressed after treatment with a drug or compound
Resource: https://clue.io/

Up-regulated or higher (77):
- RPA1 (replication protein A1)
- TAF1A (TATA-box binding protein associated factor, RNA polymerase I subunit A)
- IDUA (alpha-L-iduronidase)
- CCL8 (C-C motif chemokine ligand 8)
- HSP90B1 (heat shock protein 90 beta family member 1)
- NPFFR1 (neuropeptide FF receptor 1)
- PRAF2 (PRA1 domain family member 2)
- HBB (hemoglobin subunit beta)
- ASRGL1 (asparaginase and isoaspartyl peptidase 1)
- ARHGAP33 (Rho GTPase activating protein 33)
- GLRA3 (glycine receptor alpha 3)
- PNP (purine nucleoside phosphorylase)
- DCAF10 (DDB1 and CUL4 associated factor 10)
- JAK2 (Janus kinase 2)
- CCND2 (cyclin D2)
- CIAPIN1 (cytokine induced apoptosis inhibitor 1)
- NPRL3 (NPR3 like, GATOR1 complex subunit)
- CBLL1 (Cbl proto-oncogene like 1)
- CACNA1I (calcium voltage-gated channel subunit alpha1 I)
- AFF1 (ALF transcription elongation factor 1)
- ARFGAP1 (ARF GTPase activating protein 1)
- TM4SF1 (transmembrane 4 L six family member 1)
- NPEPL1 (aminopeptidase like 1)
- ITGA2 (integrin subunit alpha 2)
- COLQ (collagen like tail subunit of asymmetric acetylcholinesterase)
- KLHL26 (kelch like family member 26)
- MARS1 (methionyl-tRNA synthetase 1)
- AURKA (aurora kinase A)
- TNFRSF25 (TNF receptor superfamily member 25)
- DTNA (dystrobrevin alpha)
- CASP1 (caspase 1)
- ERG (ETS transcription factor ERG)
- BTF3P11 (basic transcription factor 3 pseudogene 11)
- MMP1 (matrix metallopeptidase 1)
- ZKSCAN4 (zinc finger with KRAB and SCAN domains 4)
- APOOL (apolipoprotein O like)
- CCDC59 (coiled-coil domain containing 59)
- TCF12 (transcription factor 12)
- WASHC3 (WASH complex subunit 3)
- ODAD2 (outer dynein arm docking complex subunit 2)
- TMEM97 (transmembrane protein 97)
- ODR4 (odr-4 GPCR localization factor homolog)
- NR4A3 (nuclear receptor subfamily 4 group A member 3)
- PIP4K2A (phosphatidylinositol-5-phosphate 4-kinase type 2 alpha)
- COPS8 (COP9 signalosome subunit 8)
- AP3S2 (adaptor related protein complex 3 subunit sigma 2)
- FOXC2 (forkhead box C2)
- FBXL12 (F-box and leucine rich repeat protein 12)
- IGHM (immunoglobulin heavy constant mu)
- SLC14A2 (solute carrier family 14 member 2)
- NOTCH1 (notch receptor 1)
- SYTL2 (synaptotagmin like 2)
- DICER1 (dicer 1, ribonuclease III)
- REEP4 (receptor accessory protein 4)
- KCND3 (potassium voltage-gated channel subfamily D member 3)
- CDH6 (cadherin 6)
- JUN (Jun proto-oncogene, AP-1 transcription factor subunit)
- PRCP (prolylcarboxypeptidase)
- CCNB2 (cyclin B2)
- ITGB5 (integrin subunit beta 5)
- TOR1AIP1 (torsin 1A interacting protein 1)
- CYP51A1 (cytochrome P450 family 51 subfamily A member 1)
- C11orf71 (chromosome 11 open reading frame 71)
- ARID5B (AT-rich interaction domain 5B)
- ADD2 (adducin 2)
- DMWD (DM1 locus, WD repeat containing)
- SOS2 (SOS Ras/Rho guanine nucleotide exchange factor 2)
- RREB1 (ras responsive element binding protein 1)
- NQO2 (N-ribosyldihydronicotinamide:quinone dehydrogenase 2)
- RAD50 (RAD50 double strand break repair protein)
- CCDC25 (coiled-coil domain containing 25)
- MPC2 (mitochondrial pyruvate carrier 2)
- SLC38A7 (solute carrier family 38 member 7)
- MELK (maternal embryonic leucine zipper kinase)
- H2BC4 (H2B clustered histone 4)
- VEGFA (vascular endothelial growth factor A)
- ZNF586 (zinc finger protein 586)

Down-regulated or lower (58):
- ABCB6 (ATP binding cassette subfamily B member 6 (LAN blood group))
- ACTL8 (actin like 8)
- AP1M2 (adaptor related protein complex 1 subunit mu 2)
- APBB2 (amyloid beta precursor protein binding family B member 2)
- APC2 (APC regulator of Wnt signaling pathway 2)
- APOC4 (apolipoprotein C4)
- APPBP2 (amyloid beta precursor protein binding protein 2)
- ARHGAP25 (Rho GTPase activating protein 25)
- ASGR2 (asialoglycoprotein receptor 2)
- ASIC2 (acid sensing ion channel subunit 2)
- ATG12 (autophagy related 12)
- ATXN7L1 (ataxin 7 like 1)
- BCAT1 (branched chain amino acid transaminase 1)
- BCLAF1 (BCL2 associated transcription factor 1)
- BCR (BCR activator of RhoGEF and GTPase)
- BET1 (Bet1 golgi vesicular membrane trafficking protein)
- BRCA2 (BRCA2 DNA repair associated)
- BTD (biotinidase)
- CACNB1 (calcium voltage-gated channel auxiliary subunit beta 1)
- CAPG (capping actin protein, gelsolin like)
- CARMIL1 (capping protein regulator and myosin 1 linker 1)
- CBX8 (chromobox 8)
- CDC40 (cell division cycle 40)
- CEP83 (centrosomal protein 83)
- CFAP68 (cilia and flagella associated protein 68)
- CHD1L (chromodomain helicase DNA binding protein 1 like)
- CHN2 (chimerin 2)
- COL18A1 (collagen type XVIII alpha 1 chain)
- CPS1 (carbamoyl-phosphate synthase 1)
- CPS1-IT1 (CPS1 intronic transcript 1)
- CTTN (cortactin)
- CUL4B (cullin 4B)
- DEXI (Dexi homolog)
- DHRS2 (dehydrogenase/reductase 2)
- DOCK5 (dedicator of cytokinesis 5)
- EDEM3 (ER degradation enhancing alpha-mannosidase like protein 3)
- ENDOU (endonuclease, poly(U) specific)
- EPB41L2 (erythrocyte membrane protein band 4.1 like 2)
- ERBB3 (erb-b2 receptor tyrosine kinase 3)
- ETS2 (ETS proto-oncogene 2, transcription factor)
- FXYD6 (FXYD domain containing ion transport regulator 6)
- GCAT (glycine C-acetyltransferase)
- GYG2 (glycogenin 2)
- HLA-DMA (major histocompatibility complex, class II, DM alpha)
- HLA-DRB6 (major histocompatibility complex, class II, DR beta 6 (pseudogene))
- HNRNPH2 (heterogeneous nuclear ribonucleoprotein H2)
- LINC01565 (long independently transcribed non-coding RNA 1565)
- MTERF3 (mitochondrial transcription termination factor 3)
- NT5DC2 (5'-nucleotidase domain containing 2)
- NTRK2 (neurotrophic receptor tyrosine kinase 2)
- PLPP1 (phospholipid phosphatase 1)
- POP4 (POP4 ribonuclease P/MRP subunit)
- PRLH (prolactin releasing hormone)
- PWP1 (PWP1 homolog, endonuclein)
- RAB11FIP2 (RAB11 family interacting protein 2)
- RMC1 (regulator of MON1-CCZ1)
- SH3BP5 (SH3 domain binding protein 5)
- SYNGR3 (synaptogyrin 3)

Gene list: CPC013 A375 6H-BRD-U37049823-10.0
